Organism: Homo sapiens
Source: CM4AI KOLF21J CRISPRi Gene Perturbation Atlas, Harmonizome

Up-regulated genes (274):
NELL1, CMTM7, CDRT4, MBD3L3, EQTN, CIITA, CIMAP2, BTC, ELOVL3, XKR3, PTCH2, MEIOB, SERF1A, TULP1, RPRD1B, CEP164, AGBL4, MS4A5, SULF2, PEAK3, GYS2, TMEM82, CCNO, C18orf63, CDC20B,
NFATC2, PTPRT, CAPN9, TNFAIP1, SNIP1, EBP, TMX1, FAM221B, MAP2, UBTF, PTPRS, DNAJB13, RASSF9, BTG2, DSG2, ST6GALNAC2, CHRM4, SLC25A52, TNFAIP6, SLC22A25, CITED1, SMIM17, LRRC3, GNRH2, CIMIP2C,
C3orf22, NUTM2E, NRXN3, PTGFR, SPINK9, TNFRSF1A, RFX7, CEBPD, PHYKPL, TNFRSF9, NBAS, UGT1A10, IZUMO4, DGCR6, GPR22, NGB, CD5, MAN2B1, BMP2, DRD3, C1orf141, HES2, MMP13, RS1, POLR2C,
COMT, CXCR6, GMDS, PLAGL1, CD1D, GIP, MEIG1, PCDHGA2, PLK5, ATOH8, MSC, ACTL10, CLEC12B, PARP3, DCHS2, IFIT2, GNAT1, F7, OR51Q1, AQP6, TMEM102, TNFRSF6B, RANBP3, ADM5, TP53INP2,
ADGRF3, SUN3, SIRT1, CHST5, ICAM3, GLYATL1B, OLFM2, KLHDC10, LIPJ, ENPP3, DBH, SLAIN1, SAMD15, NYX, ECSIT, TDRD3, RPL21, UROC1, KCNK9, PKD2L1, VN1R1, CCDC27, NPAS4, CCL25, CYP7A1,
COL11A2, ATP2B3, METTL24, SERPIND1, TLR10, ADGRG1, LRRC58, SIGLEC1, KAZN, FETUB, PCDHB9, ALDH3B1, STYK1, SPATS1, MT3, ANKRD34A, CD226, POMC, ZCCHC9, LYG2, CLCN1, TBC1D13, ARPP21, CSRP3, DPPA3,
IL1RAP, ZNF365, SAMD11, MSMP, ATP5MF, TCF23, CARD18, SCIN, GRAP2, PCDHGA3, GSTT2, GALNT9, GSTZ1, PRR15L, CHD2, VCX, COL22A1, IL18R1, NTRK2, HGFAC, DCT, RNF113B, PIWIL3, TNKS, KIAA0825,
MACC1, FGF17, TIGIT, TGM3, C17orf67, ODAPH, BCAS3, PRSS33, ENPP6, CRISP1, IL37, GAGE10, ITPRID1, ALOX15B, ATP6V0B, EBI3, CABP4, GFRAL, EIF4E1B, SYTL4, CEP295NL, PRR22, ZC3HC1, PPARD, BMERB1,
PADI4, TBX22, SIAH1, TTC36, ADRB1, XPNPEP2, PLGLB1, ADGRE3, KCNH3, CHRND, ATP6V1B2, EDF1, ZNF575, CPHXL, PISD, SETD2, CXorf65, P2RY6, PET100, LY96, NEUROD2, GOLGA7B, ARMH3, C1orf87, NYAP1,
KRABD3, ZNF223, RAB7B, IRF4, NKX2-6, OC90, BIN2, VGLL1, RGS8, TENM2, CFP, VWA7, CDK11B, KLHL6, FGD2, ASB12, CLRN1, ALDOB, SERPINE1, ABCG5, MAP3K12, KRT82, OR2A1, HMX1, ZC3H11C,
XCL1, GRM5, GPR171, HRH1, PFN4, CACNG4, STT3B, GPI, IGSF23, CCDC9B, PACRGL, SCARA5, CD177, PECAM1, ZNF583, KCNN1, FUT6, LYZL4, HPX, MOB3A, NPY5R, SLC52A1, KIF12, S100Z

Silenced gene: ABI2
